Organism: Homo sapiens
Source: Enrichr library LINCS L1000 Chem Pert
Set type: genes differentially expressed after treatment with a drug or compound
Resource: https://clue.io/

Up-regulated or higher (15):
- CLCNKB (chloride voltage-gated channel Kb)
- RRP1B (ribosomal RNA processing 1B)
- IREB2 (iron responsive element binding protein 2)
- ASS1 (argininosuccinate synthase 1)
- AP3S2 (adaptor related protein complex 3 subunit sigma 2)
- IRF1 (interferon regulatory factor 1)
- CLDN7 (claudin 7)
- MVB12B (multivesicular body subunit 12B)
- C5 (complement C5)
- ADH5 (alcohol dehydrogenase 5 (class III), chi polypeptide)
- CBLL1 (Cbl proto-oncogene like 1)
- UTP25 (UTP25 small subunit processome component)
- ART3 (ADP-ribosyltransferase 3 (inactive))
- QTGAL (queuosine-tRNA galactosyltransferase)
- DDB2 (damage specific DNA binding protein 2)

Down-regulated or lower (22):
C3orf18, HMOX1, L1CAM, LMX1B, ZNF451, AGPAT1, HUS1, ADCY9, DSG2, ZWINT, NR2E3, PROM1, ALOX5AP, HTR5A, B4GALT7, HMBS, OLFML2B, NSUN6, STX4, HUNK, CBFA2T2, AMDHD2

Gene set: CPC017 HT29 6H-my-5445-10.0
